GPC1
Homo sapiens, Harmonizome dataset CM4AI KOLF21J CRISPRi Gene Perturbation Atlas

glypican 1. Cell surface heparan sulfate proteoglycans are composed of a membrane-associated protein core substituted with a variable number of heparan sulfate chains. Members of the glypican-related integral membrane proteoglycan family (GRIPS) contain a core protein anchored to the cytoplasmic membrane via a glycosyl phosphatidylinositol linkage. These proteins may play a role in the control of cell division and growth regulation. [provided by RefSeq, Jul 2008] (NCBI Entrez Gene Database, 2817)

Set type: gene perturbation
Association: gene-gene perturbation associations by differential expression of gene A following perturbation of gene B
Measurement: gene expression by RNA-seq

Increased expression (213):
TNR, IZUMO3, ANKRD65, CFAP61, TOLLIP, XKR3, ADAM20, LILRB3, HES7, GPBAR1, SERPINA5, DNAJC22, LRRIQ4, PCDHGB4, HRH3, BTG4, OR52P1, RNF39, BHMT, POTEI, ITIH4, OR56A4, TNN, CHRNA10, SPINK4,
DDN, UNC13C, CD274, AGTR2, RASL10A, AKAP14, MGAM2, PDIA2, FABP1, KLRK1, PAX9, REN, PCDH8, GMFG, LCN12, PSCA, LRRC61, MUC20, PTK6, PRDM16, TPSD1, GADL1, ADAMTSL5, IL10RA, OLFM2,
NEU4, PLXNB3, TRPC5OS, RFPL3, ANKRD34A, OTUD6A, RASSF6, CD8B2, CEACAM6, C20orf202, SLC2A2, APOBEC3H, LMNTD2, NNAT, CFC1, OR51M1, LY6K, PDF, HBG2, CTXND1, SEPTIN12, GARIN6, DEUP1, CFAP157, KASH5,
CCN5, TPRA1, CLDN16, FAM228A, ABCA8, GATA1, MAP1LC3C, PTPRH, ATP13A5, PVRIG, RAET1E, FER1L5, CFHR1, TPBGL, SIX6, SCN10A, KCNAB3, MS4A5, PRG4, FRK, PLB1, S100G, CREB3L3, C1QTNF3, CFAP45,
BHLHA9, ABCC9, PTGS1, SLC36A2, AKNAD1, LAIR1, CAMK2A, ADAMDEC1, NANOGNB, KRT222, BTNL2, ADGRA1, C19orf12, MR1, TMEM132E, ITGBL1, ZNF365, BAIAP3, APOB, HGFAC, NGB, CD53, PEBP1, MAB21L1, WNT10B,
OPTC, PLA2G2C, GPR146, HMGB4, CTRB1, HAND2, PLA2G12B, CHRNA1, C2orf42, GOLGA8T, CFAP47, ASTL, PRDM9, KLK12, C2CD4B, EMP1, SMIM22, PAG1, RORC, MMP3, THEMIS, GRAP2, FOXP3, TGM2, MMRN2,
OR51I2, LANCL3, NPC1L1, LPO, OIT3, GLB1L, ZNF804A, SP100, TMIGD3, CHRNB3, FOSB, KPNA1, DDX4, MPP4, LAMA3, CAMK2D, CFAP54, TMEM171, STARD6, ARRDC2, CIITA, TIAL1, ISLR2, SLC5A5, AKR7A3,
ABTB3, SCN8A, LSAMP, CDKN1A, ZC3H12B, NQO1, L3MBTL2, PDHA1, STAU2, IP6K2, NIPAL3, CPAMD8, TARS1, LRR1, PLEKHF1, TUBGCP4, ZCCHC8, PRKD1, RPP30, PNPLA6, NUDT11, CFTR, LRRN2, ZBTB37, SMIM26,
ANKIB1, MGAT3, ATAD1, ZNF483, SORCS1, TBXAS1, TAPT1, TNNT2, NAGS, ZNF248, BCL2L13, FAHD1, AP1M2

Decreased expression (100):
- NRDC (nardilysin convertase)
- GLIS1 (GLIS family zinc finger 1)
- MAGOH (mago homolog, exon junction complex subunit)
- ATP6V0E2 (ATPase H+ transporting V0 subunit e2)
- FAM24B (family with sequence similarity 24 member B)
- ARMC1 (armadillo repeat containing 1)
- ZNF236 (zinc finger protein 236)
- TMCC2 (transmembrane and coiled-coil domain family 2)
- PCDHGB6 (protocadherin gamma subfamily B, 6)
- ATF4 (activating transcription factor 4)
- SLIT1 (slit guidance ligand 1)
- AZU1 (azurocidin 1)
- TMEM14C (transmembrane protein 14C)
- OTOGL (otogelin like)
- GALNTL6 (polypeptide N-acetylgalactosaminyltransferase like 6)
- IFFO2 (intermediate filament family orphan 2)
- ALX1 (ALX homeobox 1)
- PPP2CA (protein phosphatase 2 catalytic subunit alpha)
- GRIA4 (glutamate ionotropic receptor AMPA type subunit 4)
- SMIM10 (small integral membrane protein 10)
- CDK3 (cyclin dependent kinase 3)
- PURG (purine rich element binding protein G)
- RAB11FIP3 (RAB11 family interacting protein 3)
- CACNA1F (calcium voltage-gated channel subunit alpha1 F)
- SMCO2 (single-pass membrane protein with coiled-coil domains 2)
- ELAVL1 (ELAV like RNA binding protein 1)
- CNTNAP1 (contactin associated protein 1)
- UNC119 (unc-119 lipid binding chaperone)
- TOGARAM1 (TOG array regulator of axonemal microtubules 1)
- TXNL4B (thioredoxin like 4B)
- ENSA (endosulfine alpha)
- SLC19A3 (solute carrier family 19 member 3)
- LRRC69 (leucine rich repeat containing 69)
- TAS2R30 (taste 2 receptor member 30)
- SLC13A5 (solute carrier family 13 member 5)
- ABCG8 (ATP binding cassette subfamily G member 8)
- ASPG (asparaginase)
- GDF5 (growth differentiation factor 5)
- LTF (lactotransferrin)
- GPR162 (G protein-coupled receptor 162)
- LRRC55 (leucine rich repeat containing 55)
- SHC4 (SHC adaptor protein 4)
- DNAI2 (dynein axonemal intermediate chain 2)
- PIGZ (phosphatidylinositol glycan anchor biosynthesis class Z (Gwada blood group))
- LOX (lysyl oxidase)
- MUC19 (mucin 19, oligomeric (gene/pseudogene))
- OLFML1 (olfactomedin like 1)
- POF1B (POF1B actin binding protein)
- LSMEM1 (leucine rich single-pass membrane protein 1)
- CBLIF (cobalamin binding intrinsic factor)
- WDR70 (WD repeat domain 70)
- USP40 (ubiquitin specific peptidase 40)
- ATP5MC2 (ATP synthase membrane subunit c locus 2)
- NOS3 (nitric oxide synthase 3)
- PRCD (photoreceptor disc component)
- VPREB3 (V-set pre-B cell surrogate light chain 3)
- OR14A16 (olfactory receptor family 14 subfamily A member 16)
- ADGRD1 (adhesion G protein-coupled receptor D1)
- XIRP2 (xin actin binding repeat containing 2)
- STK31 (serine/threonine kinase 31)
- NPTX1 (neuronal pentraxin 1)
- MUSTN1 (musculoskeletal, embryonic nuclear protein 1)
- RAG1 (recombination activating 1)
- SLC37A2 (solute carrier family 37 member 2)
- MAML3 (mastermind like transcriptional coactivator 3)
- FBXO43 (F-box protein 43)
- FCSK (fucose kinase)
- ZNF710 (zinc finger protein 710)
- CLDN6 (claudin 6)
- DDX23 (DEAD-box helicase 23)
- COL4A5 (collagen type IV alpha 5 chain)
- YWHAG (tyrosine 3-monooxygenase/tryptophan 5-monooxygenase activation protein gamma)
- ARMC2 (armadillo repeat containing 2)
- RBM12B (RNA binding motif protein 12B)
- C18orf32 (chromosome 18 open reading frame 32)
- TEX30 (testis expressed 30)
- MOB3B (MOB kinase activator 3B)
- MATN1 (matrilin 1)
- CALML4 (calmodulin like 4)
- TBC1D31 (TBC1 domain family member 31)
- GAPVD1 (GTPase activating protein and VPS9 domains 1)
- SMARCB1 (SWI/SNF related BAF chromatin remodeling complex subunit B1)
- EPS8L2 (EPS8 signaling adaptor L2)
- SFTPD (surfactant protein D)
- SENP2 (SUMO specific peptidase 2)
- SEC24C (SEC24 homolog C, COPII component)
- LECT2 (leukocyte cell derived chemotaxin 2)
- SPP1 (secreted phosphoprotein 1)
- TXNDC9 (thioredoxin domain containing 9)
- SOX2 (SRY-box transcription factor 2)
- PLEKHA8 (pleckstrin homology domain containing A8)
- EGFL8 (EGF like domain multiple 8)
- FAM114A1 (family with sequence similarity 114 member A1)
- TOP1MT (DNA topoisomerase I mitochondrial)
- SMCR8 (SMCR8-C9orf72 complex subunit)
- OPA1 (OPA1 mitochondrial dynamin like GTPase)
- RPP38 (ribonuclease P/MRP subunit p38)
- CARD11 (caspase recruitment domain family member 11)
- VIPR1 (vasoactive intestinal peptide receptor 1)
- FSIP2 (fibrous sheath interacting protein 2)
